Gene set: MGS838 Murine age24wk myocardium genetically fat obese leptin def v WT GSE16790
Species: Mus musculus
Database: Enrichr library SysMyo Muscle Gene Sets
Study: GSE16790
Set type: genes differentially expressed in disease samples or models against controls
Resource: http://sys-myo.rhcloud.com/

Down-regulated or lower (108):
- Cdkl1 (cyclin dependent kinase like 1)
- Mt1 (metallothionein 1)
- Cldn12 (claudin 12)
- Dhx40 (DEAH-box helicase 40)
- Phldb2 (pleckstrin homology like domain, family B, member 2)
- Mndal (myeloid nuclear differentiation antigen like)
- Tspan4 (tetraspanin 4)
- Sh3bgr (SH3-binding domain glutamic acid-rich protein)
- Aldh1a1 (aldehyde dehydrogenase family 1, subfamily A1)
- Abcg2 (ATP binding cassette subfamily G member 2 (Junior blood group))
- Nemf (nuclear export mediator factor)
- Smarcd2 (SWI/SNF related BAF chromatin remodeling complex subunit D2)
- Ccdc80 (coiled-coil domain containing 80)
- Nxt2 (nuclear transport factor 2-like export factor 2)
- Myct1 (myc target 1)
- Unc45b (unc-45 myosin chaperone B)
- Zbtb43 (zinc finger and BTB domain containing 43)
- Ppargc1a (peroxisome proliferative activated receptor, gamma, coactivator 1 alpha)
- Irx5 (Iroquois homeobox 5)
- Ppara (peroxisome proliferator activated receptor alpha)
- G0s2 (G0/G1 switch gene 2)
- Alas2 (aminolevulinic acid synthase 2, erythroid)
- Arl6ip6 (ADP-ribosylation factor-like 6 interacting protein 6)
- Rell1 (RELT-like 1)
- Ucp3 (uncoupling protein 3 (mitochondrial, proton carrier))
- Ly6a (lymphocyte antigen 6 family member A)
- Plscr2 (phospholipid scramblase 2)
- Paip1 (polyadenylate binding protein-interacting protein 1)
- Prg4 (proteoglycan 4 (megakaryocyte stimulating factor, articular superficial zone protein))
- Adh1 (alcohol dehydrogenase 1 (class I))
- Rflnb (refilin B)
- H2-Aa (histocompatibility 2, class II antigen A, alpha)
- Lpar6 (lysophosphatidic acid receptor 6)
- Cd55 (CD55 molecule, decay accelerating factor for complement)
- 1700020N01Rik (RIKEN cDNA 1700020N01 gene)
- Lifr (LIF receptor alpha)
- Cd14 (CD14 antigen)
- Tspan13 (tetraspanin 13)
- Aldh9a1 (aldehyde dehydrogenase 9, subfamily A1)
- Ahr (aryl-hydrocarbon receptor)
- Pip4k2a (phosphatidylinositol-5-phosphate 4-kinase, type II, alpha)
- Vsir (V-set immunoregulatory receptor)
- Bmper (BMP-binding endothelial regulator)
- Tmem50b (transmembrane protein 50B)
- Slc25a33 (solute carrier family 25, member 33)
- Fam110d (family with sequence similarity 110, member D)
- Rnf114 (ring finger protein 114)
- Nceh1 (neutral cholesterol ester hydrolase 1)
- Mpv17 (MpV17 mitochondrial inner membrane protein)
- Mid1ip1 (Mid1 interacting protein 1 (gastrulation specific G12-like (zebrafish)))
- Kctd12b (potassium channel tetramerisation domain containing 12b)
- Gxylt1 (glucoside xylosyltransferase 1)
- Meox2 (mesenchyme homeobox 2)
- Thbd (thrombomodulin)
- Gfod1 (glucose-fructose oxidoreductase domain containing 1)
- St8sia4 (ST8 alpha-N-acetyl-neuraminide alpha-2,8-sialyltransferase 4)
- Rhobtb1 (Rho-related BTB domain containing 1)
- 9130401M01Rik (RIKEN cDNA 9130401M01 gene)
- Ezr (ezrin)
- Uba5 (ubiquitin-like modifier activating enzyme 5)
- Zfp52 (zinc finger protein 52)
- Lratd2 (LRAT domain containing 2)
- Pdp2 (pyruvate dehydrogenase phosphatase catalytic subunit 2)
- Slfn8 (schlafen 8)
- Tfpi (tissue factor pathway inhibitor)
- Tmem100 (transmembrane protein 100)
- Cd74 (CD74 antigen (invariant polypeptide of major histocompatibility complex, class II antigen-associated))
- Cpeb1 (cytoplasmic polyadenylation element binding protein 1)
- Slc49a4 (solute carrier family 49 member 4)
- Cpe (carboxypeptidase E)
- Cert1 (ceramide transporter 1)
- Ehhadh (enoyl-Coenzyme A, hydratase/3-hydroxyacyl Coenzyme A dehydrogenase)
- Zfp758 (zinc finger protein 758)
- Dbp (D site albumin promoter binding protein)
- Usp2 (ubiquitin specific peptidase 2)
- Celf2 (CUGBP, Elav-like family member 2)
- Aven (apoptosis, caspase activation inhibitor)
- Pdk4 (pyruvate dehydrogenase kinase, isoenzyme 4)
- Mt2 (metallothionein 2)
- Ifitm1 (interferon induced transmembrane protein 1)
- Slc19a2 (solute carrier family 19 (thiamine transporter), member 2)
- Ctnna1 (catenin alpha 1)
- Klf10 (Kruppel-like transcription factor 10)
- Ms4a6d (membrane-spanning 4-domains, subfamily A, member 6D)
- Ccl11 (C-C motif chemokine ligand 11)
- Iqgap1 (IQ motif containing GTPase activating protein 1)
- Gpsm1 (G-protein signalling modulator 1 (AGS3-like, C. elegans))
- Hhex (hematopoietically expressed homeobox)
- H2-Eb1 (histocompatibility 2, class II antigen E beta)
- Cd200 (CD200 molecule)
- Il1a (interleukin 1 alpha)
- Gnptab (N-acetylglucosamine-1-phosphate transferase, alpha and beta subunits)
- Mfsd6 (major facilitator superfamily domain containing 6)
- Dram1 (DNA-damage regulated autophagy modulator 1)
- Sqor (sulfide quinone oxidoreductase)
- Hapstr1 (HUWE1 associated protein modifying stress responses)
- Cnmd (chondromodulin)
- Paqr9 (progestin and adipoQ receptor family member IX)
- Ppbp (pro-platelet basic protein)
- Zmat1 (zinc finger, matrin type 1)
- Nr1d2 (nuclear receptor subfamily 1, group D, member 2)
- Wipf3 (WAS/WASL interacting protein family, member 3)
- Fgl2 (fibrinogen-like protein 2)
- Fnip1 (folliculin interacting protein 1)
- Ctsc (cathepsin C)
- Reck (reversion-inducing-cysteine-rich protein with kazal motifs)
- Eeig2 (EEIG family member 2)
- Penk (preproenkephalin)
